Set: Temuterkib_A-427
Species: Homo sapiens
Database: Harmonizome dataset Tahoe Therapeutics Tahoe 100M Perturbation Atlas
Description: Temuterkib perturbation in A-427 cell line (Tahoe Therapeutics)
Set type: drug perturbation
Association: gene-drug perturbation associations by differential expression of gene following drug perturbation
Measurement: gene expression by RNA-seq

Increased expression (100):
NLGN1, HSP90AB1, DCBLD2, YAP1, HNRNPA2B1, HNRNPA1, TPM3, HSPA8, RRM2, TENM3, ROBO2, ANXA1, SLC2A3, PCDH7, ERBB4, DST, EEF2, SEMA3A, PDGFC, EIF4G1, AKT3, CCN2, CCNL1, MYL6, EEF1G,
POTEF, EXOC6B, TRIO, SEMA3C, LDHA, VMP1, ZFAND3, PPP6R3, EIF4A2, RPL3, DDX5, NPM1, EIF4B, HIVEP2, CRIM1, SMYD3, ARL15, NEGR1, MED13L, USP9X, PCBP2, EIF4G2, ARID1B, RSRC1, EEF1A1,
NRXN3, EIF3A, CTNNA1, SFPQ, WWOX, FXR1, EZR, SPTBN1, JMJD1C, IGF2BP3, LRMDA, ATP11A, PSMD2, TBL1XR1, HNRNPM, UAP1, YBX1, LRBA, BIRC3, HUWE1, SYNE2, DNAJC5, IMMP2L, ZBTB20, PRKCE,
PDE4D, ANKS1B, EXOC4, DYNC1H1, ARF4, MYH9, TEAD1, PCM1, HNRNPA3, PSMD11, YWHAQ, CEP192, CCT5, SNCA, SON, ASXL2, WDR43, PHC3, RLIM, M6PR, FUBP1, EIF5, YTHDC1, OLR1, APLP2

Decreased expression (100):
GAPDH, VIM, AREG, PTMA, TMSB10, ACTG1, IFIH1, MYL12B, SLC38A2, VDAC1, GCG, FTL, HSP90AA1, S100A10, TMEM123, H1-0, GNAS, RPL35A, TM4SF1, ATP5F1B, PABPC1, HMGA1, HSPB1, EIF1, TOP2A,
TUBA1B, STARD4, RPS8, HMGA2, RPS29, NAP1L1, SERPINB2, S100A6, RPS6, ITGA2, TPT1, ERO1A, DKK1, RPS13, ANKRD12, SCD, KPNB1, YWHAB, HSP90B1, RPS15, RPS23, HSPA5, KRR1, WDR45B, PFN1,
NR2F1, SMURF2, SEPTIN7, CLDN1, TPM4, EHBP1, ZNF217, RPS24, NABP1, MYL12A, SYT1, NUCKS1, FBXO11, AKAP12, RPS27A, KHDRBS1, ACTR2, RPLP1, LRRC23, PA2G4, ADGRG6, INTS6, EIF5B, CCNI, RAB10,
UBE2D2, RPS19, RPS5, MAP1LC3B, AP3B1, HMGB1, RPLP2, RPL37A, FGFR1, TAX1BP1, RPL34, CDK12, RPL19, CAVIN1, LMAN1, GNB4, RPL8, STAU1, YBX3, MYPN, TIMP2, WASF2, SNX14, ARL6IP1, MMP12
